Organism: Mus musculus
Source: Enrichr library HDSigDB Mouse 2021
Set type: gene signatures collected for Huntington's disease research
Resource: https://www.hdinhd.org/

Genes (1193):
Rnf144a, Dio2, Galntl6, Fam184b, Slc4a10, Slitrk2, Mfsd6, Ky, Cblb, Rcor3, Hsd11b1, Igfbp5, Manea, Fam174a, Mrpl13, Acer2, Tab3, Fam13a, Itga4, Crybg3, Cln5, Klhl32, Cox6c, Pou3f3, Nectin3,
Hemk2, Kat6b, Syne2, Fancm, Pde3a, Homer1, Slc35f4, Stx19, Pms1, Pign, Tspan13, Gpr87, Rassf2, Snca, Rad17, Nhlh2, Ptprk, Dipk2a, Nebl, Hibch, Ccser2, Cdc40, Trim55, Mcc, Kctd12,
Nbn, Tchh, Fmr1, Zxdb, Dctd, Ubqln2, Med12l, Ano3, Paupar, Ndufa5, Riox2, Atg5, Slc35a5, Satb1, Guf1, N4bp2, P2ry14, Fgf13, Nt5e, Aqr, Zic3, Nmrk1, Pm20d2, Lancl2, Zbtb10,
Scml4, Plpp1, Fem1c, Sybu, Prcp, Tbc1d5, Cep83, Sema4f, Mpdz, Cntln, Dmxl1, Pcare, Mkln1, Tgfbrap1, Megf9, Ercc5, Vopp1, Rpl37a, Agbl3, Meox2, Mfhas1, Bora, Atp5pb, Dclk2, Tmem260,
Picalm, Lonrf3, Atp6v1h, Ptbp2, Brinp2, Eif3e, Smarcad1, Fancl, Pcdh10, Nek10, Cyb5a, Osr2, Mbnl1, Mdn1, Ppp2r3c, Kcnh1, Stk3, Krit1, Socs4, Msantd2, Col27a1, Tll1, Arrdc3, Senp7, Rad21,
Plxdc2, Akap11, Il6st, Nemp2, Srp9, Slitrk5, Chrna2, Bet1, Psd3, Cpeb2, Tlx3, Cxcl3, Otp, Rdh14, Shld1, Washc3, Caprin2, Dtd1, Dppa2, Sox3, Hectd1, Optn, Selenot, Btbd3, Kera,
Ap1s3, Prdm5, Wnt5a, Klf7, Tsga10, Taar2, Cdk5rap2, Cyyr1, Togaram1, Ppp1r3b, Sec63, Kcnh7, Sp9, Tbc1d8b, Lrrtm1, Mpc2, Cenpf, Nyap2, Nhsl1, Cep44, Nampt, Cpap, Chm, Tdrd3, G2e3,
Sorbs2, Zbed3, Rap2b, Zc3h13, Rgcc, Slc1a3, Tmprss11a, Rit2, Neurod1, Ptprd, Bace2, Prkacb, Nr2f2, Slain1, Klf6, Rttn, Id2, Dpp10, Nbea, Ralgapa1, Skap2, Bpnt2, Plb1, Lancl1, Crem,
Nrg1, Ctnna3, Eid1, Aga, Plxna2, Spin4, Mtdh, Dmac1, Slc40a1, Slco2a1, Nudt5, Tmem168, Il17rd, Fstl5, Lhx9, Ints13, Rspry1, Dhrs7, Cog5, Vash2, Gja1, Sp4, Musk, Ankib1, Ext1,
Serpinb8, Ascc3, Ppwd1, Timm9, Upf2, Adgrl2, Trappc5, Nell2, Cerkl, Cobll1, Mab21l2, Abca4, Abcd2, Pcdh18, Rnaseh2b, Casp3, Ralgapa2, Atoh1, Fars2, Trhde, Plekhm3, Ankrd28, Cop1, Gpr161, Slc2a9,
Jun, Tlcd4, Sytl2, Tram2, Cdh18, Il1rapl1, Cmya5, Calb1, Trib1, Dhx36, Gdap1, Dis3, Slc38a9, Pou2f1, Lrrn3, Ccdc148, Alcam, Dact1, Upp2, Cplx2, Hikeshi, Fosl2, Fer, Nr2f1, Taf2,
Ebf2, Mctp1, Fbxl17, Pcdh8, Stat1, Mitf, Grid2, Dclre1c, Ipo11, Pnn, Trim23, Slc2a12, Gspt2, Tle1, Samd12, Fbln7, Naaladl2, Fam149a, Phf14, Cnksr3, Bcl2l11, Gatb, Scfd1, Tmem106b, Atxn7l3b,
Ncald, Glrx, Rnf141, Efnb1, Dmtf1, Zdhhc21, Klhl15, Tceal1, Resf1, Foxa1, Cntnap2, Triqk, Marveld2, Babam2, Vps50, Mrpl32, Ccdc3, Armcx5, Pth2r, Prpf18, Gpr176, Mms22l, Rnls, Scarb2, Pik3r1,
Elmod2, Lrrtm2, Ppp1r9a, Abi2, Dop1a, Larp1b, Lmbrd1, Cox7c, Lhfpl2, Clu, Prpf39, Lrrc4c, Eri1, Cdc14a, Paqr9, Pax6, Tnfaip8, Sim1, Vcl, Nsmaf, Siah2, Dmd, Sox4, Rnf122, Tram1l1,
Aoah, Dipk2b, Ercc6l2, Mars2, Tmem144, Ppp2r2b, Ccno, Wwc2, Kctd1, Hs3st5, Plgrkt, Nnt, Ccser1, Rps6kc1, Pcdh17, Ctnna2, Zdhhc17, Cer1, Cldn2, Elf1, Tmtc2, Glcci1, Nmt2, Dnajc15, Sorbs1,
Cytip, Rln1, Tmx4, Fut9, Trmt13, Csnk2a2ip, Ctnnd2, Crbn, Gata6, Tubb4a, Slitrk1, Slc1a2, Pyroxd1, Sspn, Inka2, Cp, Acot10, Gopc, Ghr, Ythdc2, Pkia, Gtpbp10, Galr1, Rpl22l1, Sem1,
Strip2, Bbx, Smyd2, Celf2, Phex, Zbed4, Crh, Rasa1, Enox2, Spry1, Mettl21a, Focad, Hapln1, Otx2, Gria2, Zbtb41, Sox11, Cadm2, Sertad4, Siah3, Gpatch11, Nlgn1, Rep15, Cntn6, Slitrk3,
Chmp1b, Sh3kbp1, Rtn1, Ncam2, Csmd3, Gykl1, Atoh7, Ccdc90b, Neurod4, Asxl3, Bbs10, Arl5b, Csmd1, Plk2, Kcnk9, Apoo, C6, Cdh10, Ets2, Frem1, Frmd6, Arl6, Dennd1b, Gtf2b, Lmntd1,
Lpgat1, Nbeal1, Gjb1, Dctn6, Ebpl, Ndufs4, Tank, Lmnb1, Amn1, H4c14, Parp8, Six1, Cdk14, Sv2c, Adamts1, Kcnq3, Edar, Phox2b, Dgkb, Pcsk2, Cited2, Aven, Ngly1, Lars2, Pde4d,
Arc, Sgce, Chl1, Rnf146, Wdr75, Herc3, Adamts6, Pyroxd2, Fat1, Arhgef38, Phkb, Dubr, Marchf8, Cetn3, Mbnl3, Sav1, Lgr5, Kcnab1, Frmpd3, Inpp4b, Gbp5, Pou4f1, Slain2, Snhg8, Igsf10,
Rgmb, Nrxn3, Ripk1, Rnf152, Phlda1, Sclt1, Apool, Golim4, Klhl23, Tma16, Btd, Slc25a4, Gdi2, Atr, Cep128, Sema5a, Pabpc5, Pdgfc, Arglu1, Unc5c, Kank4, Klhl9, P2ry13, Tnfsf11, Myo6,
Nudcd1, Dync1i1, Arfgef1, Tnc, Sgms1, Fgfbp3, Armc9, Ufl1, St8sia4, Mospd2, Ctsl, Dph5, Runx1, Scamp1, Fyco1, Lrba, Raph1, Gclm, Slitrk6, Intu, Rabgap1l, Phf3, Chgb, Cbln3, Sgcg,
Bdnf, Fam171b, Mttp, Wdr37, Kbtbd7, Vwa8, Dnah11, Tsc22d3, Tmem135, Ormdl1, Nap1l3, Ccnh, Mnat1, B4galt6, Bcat1, Mical1, Pitx2, Hps3, Ranbp6, Tbr1, B3gat2, Evx2, Syt14, Fgf12, Qtman,
Birc6, Odr4, Cask, Slc10a2, Tbck, Brinp3, Dpysl3, Rag1, Rnf150, Dennd2a, Itpr1, Nabp1, Eomes, Dimt1, Gpr150, Gmds, Cfap61, Nav3, Rnf112, Sdc2, Usp53, Fbxo8, Dlx6, Tsc22d1, Adcy8,
Nrip1, Trps1, Foxd3, Slc13a1, Rmnd5a, Foxp2, Dclk1, Tyw2, Ap5m1, Minar1, Slc9a9, Dhx29, Arap2, Tmem65, Clrn1, Pggt1b, Net1, Esrrg, Robo1, Uchl3, Serbp1, Zbbx, Lpin2, Gja5, Ube2j1,
Nova1, Mrpl33, Pikfyve, Sfmbt2, Cplane1, Smchd1, Agk, Gpr22, Akap6, Pip4p2, Mib1, Rab11fip2, Lysmd3, Fam81b, Pcdh11x, Itga2, Dennd5b, Arb2a, Tnr, Marchf3, Lmo4, Tdo2, Phtf2, Cadps, Ccdc181,
Ercc8, Cnrip1, Dusp4, Cstf2t, Impg2, Scg2, Sfrp4, Dsg2, Wdr41, Tnfaip3, Mfsd8, Mdga2, Tmem62, Otud6b, Fgf20, Xkr4, Emb, Hal, Tspan2, Cenpw, Unkl, Fbxl3, Gsdme, Mt3, Uncx,
Mtx3, Nyx, Pou3f2, Csrp2, Mad2l1, Synpr, Fcho2, Basp1, Tmsb10, Igfn1, Gpatch2, Emcn, Ptchd4, Nrg3, Cenpk, Serinc5, Stpg2, Jmy, Inhba, Ankrd16, Acvr1, Col9a1, Ibtk, Dnajc1, Pfn4,
Pcdh7, Sfi1, Mmrn1, Fst, Oxnad1, Fip1l1, Extl2, Mettl18, Alx1, Kctd8, Arl13b, Ndfip2, Ss18, Hspa4l, Il7, Mageb16, Arid4b, Lcorl, Gnpda2, Osbpl1a, Hnrnph2, Zic1, Nxph1, Rhobtb3, Fgf9,
Ric3, Tlr3, Eea1, Mcm9, Map3k8, Stam, Icos, Arl14ep, Man2a1, Tspyl1, Hsd3b9, Dsc3, Fam110b, Pex7, Tpbg, Swap70, Naa30, Dync1i2, Slc30a8, Serpinb2, Tmem161b, Lmbrd2, Rnf128, Strn, Maf,
Atpsckmt, Spry2, Enc1, Suco, Tent4a, Irs2, Ccdc34, Ptpn14, Lin7c, Ift70a2, Efnb2, Hpgds, Plin2, Stmn2, Arl15, Lrtm1, Smim10l1, Usp51, Lgr4, Gk5, Anxa11, Dennd11, Slc35a1, Tspyl5, Usp6nl,
Eaf1, Sephs1, Magee1, Snx13, Psme3ip1, Gadd45a, Exoc5, Yes1, Arhgef9, Casd1, Ints7, Ndufaf4, Elp4, Myo1b, Lzts3, Krtap11-1, Suclg1, Adgrl3, Mindy3, Lrfn5, Tsc22d2, Grin2b, Plpp6, Pja2, Hbp1,
Nln, Mmp16, Socs6, Angpt1, Ddo, Sec16b, Anapc1, Ssbp2, Bhlhe41, Fmn2, Galnt7, Rps6ka6, Slitrk4, Psmd14, Nr4a2, Tspan33, Ranbp3l, Foxq1, Dgkh, Rin2, Prorp, Usp25, Perp, Lrrtm3, Galnt15,
Nt5dc1, Gpr85, Clta, Dnah5, Pex1, Gin1, Fancc, Frmd4a, Slc30a9, Cwc27, Smap1, Qsox1, Cdh13, Ttc39b, Cald1, Stxbp5, Zeb2, Alas1, Fam91a1, Tbc1d4, Pou1f1, Nrn1, Bhmt1b, Bhlhe22, Pkib,
Prag1, Cav2, Lyrm2, Nudt15, Tesl2, St8sia3, Gbp7, Abl2, Ndst3, Nol4, Dhfr, Sgtb, Spag17, Kif18a, Angel2, Reep3, Spam1, Dcn, Rragd, Rars2, Uba6, Gab1, Lrrn1, Rpa3, Orc5,
Mrpl39, Atf6, Adamts5, Sipa1l1, Col12a1, Lrp1b, Sgo1, Camk1d, Birc2, Tmem209, Dcaf6, Ntng1, Edem1, Lum, Col11a1, Flrt3, Bex1, Bmpr1b, Prpf38b, Dock11, Exoc4, Syt1, Kcnn2, Macir, Acvr1c,
Usp38, C1galt1, Hnrnpll, Klf5, Pdzd2, Lekr1, Bmp4, Adgrl4, Relch, Ythdc1, Rprm, Prmt6, U2surp, Mep1b, Sbf2, Jade1, Tet2, Elmo1, Cyp1b1, Smim14, Samtor, Memo1, Foxg1, Ino80c, Unc5cl,
Odf2l, Fzd1, Armh4, Msn, Mblac2, Sik2, Map9, Tmprss11d, Slc33a1, Atg4c, Sema6a, Ap1s2, Phf6, Mia2, Hltf, Gbp2b, Rngtt, Zmynd11, Magi2, Tmem229a, Rasal2, Cdkal1, Gpr68, Tmem128, Ttc39c,
Elavl2, Limch1, Ankub1, Mrps30, Creb1, St18, Foxc1, Kdm4c, Gas5, Acoxl, Mtus1, Dcun1d1, Tlr4, Etv1, Rnf217, Dlg2, Npc1, Edil3, Rsu1, Amer2, Mir17hg, Tmem156, Fkbp3, Snx18, Aimp1,
Astn1, Slc6a15, Ppm1l, Tmem243, Ulk4, Prex2, Phlpp1, Dsel, Me3, Pappa2, Nsun3, Itpr2, Enah, Epha3, Zfhx4, Traf3ip2, Prox1, Cnr1, Mocs2, Cdh20, Sack1a, Ildr2, Atl1, Epha5, Slc39a8,
Frzb, Cds2, Pkn2, Itsn2, Cd2ap, Lnx1, Micu3, Hs6st2, Myt1l, Mef2c, Gramd1c, Mtcl3, Bhlhe40, Zic4, Dgki, Tmeff2, Muc15, Psmd6, Thbs4, Cldn12, Vim, Pxylp1, Macrod2, Gpr155, Gprin3,
Lgi2, Hmcn1, Fam171a1, Zbtb20, Cdh8, Plcb1, Mpped2, Crim1, Apbb2, Bmi1, Prr16, Mapk1ip1l, Kif16b, Otx1, Mllt3, Ssx2ip, Nrf1, Enox1, Gcnt1, Sh3yl1, Vps13b, Dtna, Epha7, Depdc5, Tgif1,
Cdkl2, Sult6b1, Ptchd1, Msh3, Rgs2, Klhl28, Ptprt, Sod3, Ermn, Stard3nl, Spon1, Dut, Sema6d, Cntn4, Taar5, Ldoc1, Nkapl, Zcchc2, Steap2, Arhgap5, Klhl5, Ahi1, Peli2, Fam181b, Yap1,
Prdm10, Bambi, Hace1, Fgd6, Ccnc, Klhl1, Btg1, Brwd3, Slc39a10, Spred1, Map2, Capza2, Elapor2, Kif5b, Erbb4, Ythdf3, Trappc2b, Abhd13, Serpini1, Tigd2, Creb3l2, Robo2, Rgs7bp, Tmsb4x, Zfp36l2,
Nfib, Marcks, Cflar, Syt4, Neil3, Xrn1, Fzd7, Diras2, Tmem64, Nap1l2, Naa16, Map3k7, Itga1, Cr1l, Rab3c, Plcxd3, Svil, Appl1, Wdhd1, Mipol1, Smad1, Sh3bgrl2, Lep, Rwdd3, Ino80d,
Sugt1, Ehd3, Cfl2, Ndp, Mecom, Hey1, Chmp2b, Gprc5c, Bmp5, Commd6, Lrrc32, Bcl2, Diaph2, Ppfibp1, Hcn1, Nckap1, Dpp4, Osgepl1, Epm2a, Epdr1, Hdx, Evc2, Ppip5k2, Umad1, Il20rb,
Sema3a, Wasl, Prune2, Sptssb, Pibf1, Bicd1, Phip, Cdh2, Kdm6a, Cacna2d1, Stox2, Agps, Poc5, Adgrb3, Pgap1, Prkn, Gls, Clcn3, Arhgap15, Atp8a1, Cxxc4, Ankrd34b, Ctso, Hspb3, Tusc3,
Vxn, Tns1, Pcdh9, Smpd2, Atad2b, Akap9, Sp8, Pcdhac1, Tbl1xr1, Cdh7, Shox2, Efna5, Myo10, Sox5, Lgi1, Slc16a12, Nup37, Mtln

Gene list: Genes Up-Regulated In Mouse Granule Cells Vs Basket Cells GSE101914
Study: GSE101914
